Organism: Mus musculus
Source: Enrichr library SysMyo Muscle Gene Sets
Set type: genes differentially expressed in disease samples or models against controls
Resource: http://sys-myo.rhcloud.com/

Down-regulated or lower (48):
- 5730409E04Rik (RIKEN cDNA 5730409E04Rik gene)
- Acvr1 (activin A receptor, type 1)
- AU040320 (expressed sequence AU040320)
- B330016D10Rik (RIKEN cDNA B330016D10 gene)
- Capn3 (calpain 3)
- Ccdc32 (coiled-coil domain containing 32)
- Cep85 (centrosomal protein 85)
- Chp1 (calcineurin-like EF hand protein 1)
- Cpeb2 (cytoplasmic polyadenylation element binding protein 2)
- Dhdds (dehydrodolichyl diphosphate synthase)
- Dstn (destrin)
- Efhd2 (EF hand domain containing 2)
- Fam98b (family with sequence similarity 98, member B)
- Fgf7 (fibroblast growth factor 7)
- Fsd2 (fibronectin type III and SPRY domain containing 2)
- Gatm (glycine amidinotransferase (L-arginine:glycine amidinotransferase))
- Golm2 (golgi membrane protein 2)
- Hdac9 (histone deacetylase 9)
- Hddc3 (HD domain containing 3)
- Hipk3 (homeodomain interacting protein kinase 3)
- Hs3st5 (heparan sulfate (glucosamine) 3-O-sulfotransferase 5)
- Ipp (IAP promoted placental gene)
- Lgr4 (leucine-rich repeat-containing G protein-coupled receptor 4)
- Lrrc57 (leucine rich repeat containing 57)
- Mapda (N6-Methyl-AMP deaminase)
- Marcksl1 (MARCKS-like 1)
- Mcm8 (minichromosome maintenance 8 homologous recombination repair factor)
- Mga (MAX gene associated)
- Msh6 (mutS homolog 6)
- Mterf1a (mitochondrial transcription termination factor 1a)
- Ndufaf1 (NADH:ubiquinone oxidoreductase complex assembly factor 1)
- Ngrn (neugrin, neurite outgrowth associated)
- Ntaq1 (N-terminal glutamine amidase 1)
- Rpa2 (replication protein A2)
- Ppip5k1 (diphosphoinositol pentakisphosphate kinase 1)
- Rasgrp3 (RAS, guanyl releasing protein 3)
- Sec23b (SEC23 homolog B, COPII coat complex component)
- Sfpq (splicing factor proline/glutamine rich (polypyrimidine tract binding protein associated))
- Snrpa1 (small nuclear ribonucleoprotein polypeptide A')
- Thumpd1 (THUMP domain containing 1)
- Tmem64 (transmembrane protein 64)
- Trit1 (tRNA isopentenyltransferase 1)
- Trp53bp1 (transformation related protein 53 binding protein 1)
- Usp18 (ubiquitin specific peptidase 18)
- Wdfy1 (WD repeat and FYVE domain containing 1)
- Zfp46 (zinc finger protein 46)
- Zfp593 (zinc finger protein 593)
- Zmym4 (zinc finger, MYM-type 4)

Set: MGS1188 Murine age11to12mo quad calpain3 KO C3KO v WT GSE33931
Study: GSE33931
